Organism: Homo sapiens
Source: Harmonizome dataset Tahoe Therapeutics Tahoe 100M Perturbation Atlas
Set type: drug perturbation
Association: gene-drug perturbation associations by differential expression of gene following drug perturbation
Measurement: gene expression by RNA-seq

Increased expression (100):
FLNB, PALM2AKAP2, DOCK5, MYH9, MYOF, LDHA, AHNAK, DPYD, LMO7, PODXL, CRIM1, ITGA2, ITGBL1, ASPH, ARHGAP29, CEMIP, PLAT, TOP1, CMIP, PRSS23, KRT17, DPYSL2, PLEC, DUSP4, BLCAP,
ANKRD1, CDK6, DST, SRRM2, MSN, KCNK1, POTEF, NRG1, SULF1, TRIO, HMGA2, F3, PHLDB2, MYO10, HSP90AA1, BCL2L1, PLXNA2, OSMR, MKI67, ITGA6, SLC38A2, PDLIM5, NEK7, RIN2, RPS19,
DDAH1, HERC4, RASAL2, TPM3, UTRN, PLS3, AMOTL1, SMAD3, FOXO1, ADAMTS6, CAPRIN2, RPL3, ACTN4, SULF2, CALB1, ENO1, SAMD9, CD44, UACA, TMSB4X, TXNRD1, MPRIP, ANKRD28, SVIL, JAG1,
ST3GAL6, FNDC3B, SIPA1L3, ACTG1, SRGAP1, HIVEP2, HSPA8, FLNA, AKAP13, CAV1, ASAP2, TPM4, TEAD1, EIF3A, RRBP1, AHNAK2, ANKRD33B, RPL5, CDC42BPA, CPNE1, ANO1, EFNA5, KIAA0040, FAM107B, HSP90AB1

Decreased expression (100):
IL1RAPL1, PTMA, GAPDH, MEF2A, SCD, PGK1, ANXA1, RPS24, FTL, B2M, S100A9, ITCH, HSPA5, MTSS1, RPL35A, LMNA, ARL6IP1, MT2A, NUCKS1, GUK1, TPT1, ATP1B1, CDK13, VDAC1, ERO1A,
GNAS, SQLE, DSTN, RPS6KA3, CDH11, S100A6, IFITM1, TUBB4B, KDM3A, COX4I1, COG5, PDE4D, HSPG2, RBM39, NAMPT, AP3B1, MARCHF6, RPS29, SERPINE1, KDM5B, FSCN1, RPS25, HLA-E, HMGA1, ESYT2,
WNK1, WASF2, TUBB, RPS16, MDK, IGF2, RPS11, RPS27A, IER3, DYRK1A, HLA-A, COPB1, GRB10, SLC25A5, NDUFA1, KIAA1217, RPLP2, IFRD1, CLU, RPL37A, MBNL2, PTPN1, AKAP12, TMBIM1, APLP2,
RPS2, EPB41L1, RPS21, SRPK2, RAP1B, ZMYM2, TFG, ABI3BP, RLF, RAI14, CLTC, KDM4C, WSB1, ABTB2, BMPR2, RPL36A, RPL23, ADM, DPM1, LAMTOR5, ANLN, RPS13, WARS1, OGA, MON2

Gene list: vincristine_Hs 766T
vincristine perturbation in Hs 766T cell line (Tahoe Therapeutics)
